Organism: Homo sapiens
Source: Enrichr library HDSigDB Human 2021
Set type: gene signatures collected for Huntington's disease research
Resource: https://www.hdinhd.org/

Genes (73):
ABLIM1, ADCYAP1, ADD3, CD83, CDC42EP5, CLYBL, CMTM8, CNTNAP2, COL18A1, DMRT3, DNLZ, EOMES, FAM167A, FGF14, FKBP1A, FKBP1C, FOXP2, FZD7, GALNT12, GPR37, GRIN3B, IRS1, KCNQ2, KIT, LAMA1,
LGI2, NDNF, NECAB2, NEFM, NLRP2, NLRP7, NR2F1, NR2F2, NRN1, NUCKS1, PAPSS2, PAX6, PCSK5, PGRMC1, PLEKHA6, PLPPR3, POU5F1, POU5F1B, PPP1R1A, PRDM8, PRR5, PTN, PTPRD, RADIL, RGMB,
RSPO3, SEMA6B, SIPA1L2, SLC16A10, SLC17A6, SLF1, SMN1, SMN2, SNHG7, SYT7, TMEM132D, TMTC4, TNNI3, TUBB4A, TUBB4B, WDR86, ZFHX4, ZIC2, ZNF503, ZSCAN5A, ZSCAN5B, ZSCAN5C, ZSCAN5DP

Gene list: Genes Down-Regulated In HD Markers In Differentiated Human GABAergic Neurons GSE77558
Study: GSE77558
